Eed KO mouse GSE49305 sample 1478
Mus musculus, Enrichr library Gene Perturbations from GEO

Study: GSE49305
Set type: genes differentially expressed after knockdown, knockout, mutation or overexpression of the named gene
Resource: http://www.ncbi.nlm.nih.gov/geo/

Up-regulated or higher (349):
1700001L05Rik 4930555G01Rik Acss1 Acta2 Adgre5 Adgrf5 Agrn Ahnak AI503316 Akr1c18 Alx1 Amot Anxa1 Anxa5 Apob Apobec2 Aqp3 Aqp8 Arb2a Arhgap29 Arhgap42 Arhgdib Arhgef3 Arid5b Asxl3
Atp11a Atp8b1 AU015836 AU018091 Barx1 BC049692 Bgn Bhlhe40 Bmi1 Bmp4 Bnc2 C77370 Calcoco2 Calhm5 Capns1 Ccdc3 Ccnd2 Cd38 Cd55 Cd9 Cdh5 Cdkn2a Cdkn2c Ceacam1 Cited1
Cldn4 Cmtm3 Cpa2 Crabp1 Csrp1 Ctla2a Ctsa Ctsc Ctsh Cubn D630045J12Rik Dab2 Dazl Dcaf12l1 Dcn Ddx4 Dgat2 Dio3 Dmrt1 Dnmt3l Dpp4 Dpp7 Dppa3 Dppa4 Dppa5a
Dusp9 Ebf1 Eea1 Efhd1 Emp1 En2 Entrep1 Epas1 Ephx2 Erlin1 Errfi1 Esam Esrp2 Esrrb Esx1 F2r Faap24 Fam111a Fam81a Fbxo15 Fgf4 Fhl1 Fli1 Fn1 Folr1
Foxd1 Foxf1 Gadd45b Gata2 Gata4 Gcnt2 Gdf3 Gjb3 Gm10351 Gm17449 Gm5424 Gpa33 Gpcpd1 Gpnmb Gpr50 Gprc5a Gpx2 Greb1l Grem1 Grhl3 H19 H60b Hapln1 Hesx1 Hhip
Hmga2 Hoxa1 Hoxa2 Hoxa9 Hoxc13 Hoxc8 Hoxc9 Hoxd10 Hoxd11 Hoxd13 Hoxd9 Hpgd Hsd17b14 Hsf2bp Hspb1 Id4 Ifitm1 Igf1 Igf2 Igf2bp2 Igfbp5 Il1rl2 Il2rg Inpp5d Irak3
Itga5 Itpkb Jam2 Kcnk5 Kdelr3 Kirrel1 Kitl Klf5 Klhl13 Krt8 Lama1 Ldoc1 Lefty1 Lefty2 Lfng Lgals3 Lhx2 Lifr Liph Lonrf3 Lpar6 Lrp2 Ly6a Lyz2 Macroh2a1
Mael Magea9 Mageb16-ps1 Mboat1 Mcf2 Meis1 Meis2 Mest Mfsd1 Mir675 Mir717 Mme Mmp3 Morc1 Mov10 Mpzl2 Mreg Muc1 Myadm Mybl2 Myof Nabp1 Nckap1l Ncoa3 Ndnf
Nfib Nid1 Nkx2-2 Npl Npr3 Nr0b1 Nr5a2 Nrk Nrn1 Nrp2 Nudt4 Nup62cl Nxf7 Nxt2 Olig3 Ooep Or14a260 Pabir2 Pax6 Pcolce Pcolce2 Pcsk6 Pde8a Pdgfa Pdgfra
Peg10 Pepf Phlda1 Phlda2 Pik3cb Pim1 Plac8 Plagl1 Plat Platr8 Plaur Plekhg5 Plet1 Plk3 Plpp3 Ccn3 Pmaip1 Porcn Pramel13 Prdm1 Prdm14 Prkaa2 Prkar2a Prkx Prrx1
Ptgs2 Radx Rasal2 Rasgrp3 Rassf9 Rbpj Rfx6 Rhox9 Ripply1 Rnf125 Rpl10l Rpl39l Rpp25 Rragc S100a10 S100a6 S100g Satb2 Tdh Spic Sfmbt2 Sfn Sfrp1 Sgk1 Spp1
Shisal2a Six1 Slc15a1 Slc20a1 Slc25a31 Slc2a3 Slc39a4 Slc40a1 Slc44a2 Slc7a1 Slc7a7 Slco2a1 Slco4c1 Sohlh2 Spink1 Srgn Stag3 Stk31 Syce1 Tacstd2 Tagln Tagln2 Tbx15 Tbx20 Tbx3
Tcl1 Tead1 Tet2 Tex11 Tex15 Tex16 Tfap2a Tfap2c Tfcp2l1 Thbs1 Thumpd3 Tm4sf1 Tmem109 Tmem144 Tmem150a Tmem54 Tmem79 Tpp1 Tppp3 Trim36 Trim6 Triml1 Triml2 Tslp Tspan8
Ttr Twist1 Uprt Wnt5a Wt1 Zc3hav1 Zcwpw1 Zdhhc23 Zdhhc4 Zfp296 Zfp42 Zfp534 Zfp57 Zfp600 Zfp640 Zfp819 Zfp936 Zfp948 Zfp979 Zfp980 Zfp987 Zfp997 Zfp998 Zic1

Down-regulated or lower (251):
2810408A11Rik Aadat Abca8b Abcd2 Abhd18 Acadl Acbd7 Adprm AF357355 Agpat3 Ahsa2 Aim2 Aldoc Amz2 Ano3 Arhgef26 Armh4 Arrb2 Atf4 Atp1b2 Axin2 AY036118 B4galt4 B9d1 Bnip3
Ca4 Calcr Camk1g Casp8 Castor2 Cbr1 Ccnjl Cd59a Cd59b Cda Cdh11 Cer1 Cfap299 Cfap36 Cfap68 Chst1 Clybl Cnn1 Cog1 Commd1 Cox7a1 Coxfa4l2 Crispld1 Csdc2 Cthrc1
Cxcl12 Cyfip2 D630023F18Rik Ddit4 Dhrs7 Dlg4 Dnajc15 Dnmt3b Dsel Eed Egln1 Eomes Erlec1 Fabp7 Fam131b Fam162a Fam216a Fbxl20 Fbxo47 Fgf5 Fgf8 Foxa2 Frem2 Frmd4b Frzb
Fst Fzd2 Gdpd1 Gemin4 Glod4 Gm10509 Gm10644 Gm15772 Gpm6b Gpx3 Gsc Gstm1 Gstm2 Gstm6 H2-T10 Hcrtr2 Heph Hif3a Ift25 Ift27 Il18 Ing2 Irag2 Irgm2 Itgb5
Jakmip2 Katnal2 Kcnj3 Kdm7a Klhl4 Klk8 L3mbtl3 Ldb2 Lhx1 Lix1l Lncenc1 Lypd6b Maged2 Magel2 Meg3 Mfap2 Mgst1 Micu3 Mir134 Mir19b-2 Mir20b Mir300 Mir302a Mir302b Mir302c
Mir302d Mir367 Mir377 Mir380 Mir382 Mir410 Mir421 Mir433 Mir541 Mir668 Mixl1 Mpp2 Mr1 Mrpl22 Mrpl32 Mrps18c Mthfd2l Mxra7 Nap1l2 Nat1 Ncan Ndrg2 Ndufv3 Neurod4 Nkd1
Nme5 Nnat Cnp Nrcam Nt5c Nt5e Nxf3 Pcca Pcp4 Pcsk1 Pcsk2 Pdk2 Penk Pex13 Pex2 Pgm2 Phykpl Pim2 Pisd-ps3 Plag1 Pld4 Ppp4r4 Prelid2 Prickle1 Prkra
Prr11 Psmc3ip Ramp3 Rassf6 Rbm11 Rffl Rgs17 Rian Rny1 Rpp21 Rps23rg1 Rspo3 Rtl8a Rtl8c Sall2 Scrn2 Sec61g Selenom Sema6a Serpinb6b Serpinb9 Sfi1 Sp5 Shc4 Shisa6
Slain1 Slc16a2 Slc1a4 Slc27a2 Slc39a8 Slfn5 Slit3 Slitrk3 Smim48 Smim8 Smoc1 Smtnl2 Snora21 Snord116 Snord118 Snord47 Snord49a Spag7 Spata24 St6gal2 Stxbp6 Sult5a1 T Tceal3 Tcf7
Tcp11x2 Tex26 Tlr3 Tmem100 Tmem17 Tmem205 Tmsb15l Tox3 Tubb4a Ube2b Ugt8a Ulk2 Upk1b Usp26 Vaultrc5 Vezf1 Vrtn Wipi1 Wnt3 Wnt8a Zfp867 Zfp946 Zfp983 Zic5 Znhit3
Zswim5
